Set: CRCGN009_HEPG2_24H:M23
Species: Homo sapiens
Database: Harmonizome dataset Carcinogenome Chemical Perturbation Carcinogenicity Signatures
Description: kepone 1.32 um perturbation at 24 h in HEPG2 (Carcinogenome)
Set type: small molecule perturbation
Association: gene-small molecule perturbation associations by differential expression of gene following small molecule perturbation
Measurement: gene expression by L1000 assay

Increased expression (28):
- CHMP6 (charged multivesicular body protein 6)
- MAP7 (microtubule associated protein 7)
- MYLK (myosin light chain kinase)
- CYCS (cytochrome c, somatic)
- NUP133 (nucleoporin 133)
- NOTCH1 (notch receptor 1)
- CHN1 (chimerin 1)
- GSTZ1 (glutathione S-transferase zeta 1)
- GPER1 (G protein-coupled estrogen receptor 1)
- KLHL9 (kelch like family member 9)
- ABHD6 (abhydrolase domain containing 6, acylglycerol lipase)
- LYN (LYN proto-oncogene, Src family tyrosine kinase)
- ABCC5 (ATP binding cassette subfamily C member 5)
- KCNK1 (potassium two pore domain channel subfamily K member 1)
- GATA2 (GATA binding protein 2)
- RRS1 (regulator of ribosome synthesis 1)
- CCL2 (C-C motif chemokine ligand 2)
- MAP3K4 (mitogen-activated protein kinase kinase kinase 4)
- UPB1 (beta-ureidopropionase 1)
- MCTP1 (multiple C2 and transmembrane domain containing 1)
- SLC10A2 (solute carrier family 10 member 2)
- CCNF (cyclin F)
- RBKS (ribokinase)
- MAPKAPK5 (MAPK activated protein kinase 5)
- CD40 (CD40 molecule)
- E2F2 (E2F transcription factor 2)
- TTC38 (tetratricopeptide repeat domain 38)
- PMM2 (phosphomannomutase 2)

Decreased expression (31):
- LDHD (lactate dehydrogenase D)
- IARS2 (isoleucyl-tRNA synthetase 2, mitochondrial)
- IDH1 (isocitrate dehydrogenase (NADP(+)) 1)
- TARBP1 (tRNA guanosine 2 -O-methyltransferase TARBP1)
- ZNF586 (zinc finger protein 586)
- GNAS (GNAS complex locus)
- CCNB2 (cyclin B2)
- NT5DC2 (5'-nucleotidase domain containing 2)
- NRIP1 (nuclear receptor interacting protein 1)
- UBE3C (ubiquitin protein ligase E3C)
- DNAJA3 (DnaJ heat shock protein family (Hsp40) member A3)
- CNDP2 (carnosine dipeptidase 2)
- HMGCS1 (3-hydroxy-3-methylglutaryl-CoA synthase 1)
- PCNA (proliferating cell nuclear antigen)
- NISCH (nischarin)
- COG7 (component of oligomeric golgi complex 7)
- HMG20B (high mobility group 20B)
- DERA (deoxyribose-phosphate aldolase)
- TXNDC9 (thioredoxin domain containing 9)
- UBFD1 (ubiquitin family domain containing 1)
- RNF167 (ring finger protein 167)
- ZMIZ1 (zinc finger MIZ-type containing 1)
- CCNB1 (cyclin B1)
- TWF2 (twinfilin actin binding protein 2)
- EGF (epidermal growth factor)
- ATP6V1D (ATPase H+ transporting V1 subunit D)
- CTNND1 (catenin delta 1)
- RPS4Y1 (ribosomal protein S4 Y-linked 1)
- PRKRIP1 (PRKR interacting protein 1)
- CSK (C-terminal Src kinase)
- PEG10 (paternally expressed 10)
